Organism: Homo sapiens
Source: Harmonizome dataset NIBR DRUG-seq U2OS MoA Box Gene Expression Profiles
Set type: drug perturbation
Association: gene-drug perturbation associations by differential expression of gene following drug perturbation
Measurement: gene expression by RNA-seq

Increased expression (93):
HSPB1, BLVRB, KRT17, MDK, ECI1, FSCN1, COX6A1, NDUFS8, C19orf33, S100A6, MT1E, ECH1, RHOB, RPS27, MVP, PHGDH, CDC20, MFAP2, FTL, RABAC1, NDUFB11, GPX4, EIF4EBP1, CLU, CKB,
HDAC5, GADD45B, LGALS1, CPNE2, EIF3G, SLC3A2, AKR1A1, GUK1, HCFC1R1, SSR4, YDJC, RNF145, AURKAIP1, GPS1, MYL2, ID3, NOP53, TUBB4B, OPTN, BAX, CNN1, CCL4, KLF2, SLC25A6, VIM,
MICA, PAFAH1B3, CD81, TMEM160, S100A9, FOLR2, ISG15, POLR2G, SSC4D, CCNI, FSTL3, TUBB2A, SERF2, ACTN4, RBP1, DDIT4, FKBP2, JUN, PCOLCE, TMSB10, PDXK, SCAND1, DMD, FADS2, UBC,
CSRP1, CUEDC1, NDUFB7, SPCS1, MMP14, FAU, TNNT1, ABHD12, NPPB, CRYAB, KLHDC3, GLIPR2, CSDC2, S100A11, UPP1, MZT2A, CLMB, TBCB

Decreased expression (36):
- TGM2 (transglutaminase 2)
- EIF3B (eukaryotic translation initiation factor 3 subunit B)
- HNRNPA2B1 (heterogeneous nuclear ribonucleoprotein A2/B1)
- RBM3 (RNA binding motif protein 3)
- SNX5 (sorting nexin 5)
- RPS23 (ribosomal protein S23)
- XRCC6 (X-ray repair cross complementing 6)
- RPL34 (ribosomal protein L34)
- RPL27 (ribosomal protein L27)
- HNRNPDL (heterogeneous nuclear ribonucleoprotein D like)
- HNRNPD (heterogeneous nuclear ribonucleoprotein D)
- TFRC (transferrin receptor)
- RPS20 (ribosomal protein S20)
- RPL39 (ribosomal protein L39)
- RPL32 (ribosomal protein L32)
- RPL7 (ribosomal protein L7)
- SERTAD1 (SERTA domain containing 1)
- RRM2 (ribonucleotide reductase regulatory subunit M2)
- CALM2 (calmodulin 2)
- NPM1 (nucleophosmin 1)
- IPO4 (importin 4)
- ID1 (inhibitor of DNA binding 1)
- MAGEA4 (MAGE family member A4)
- COTL1 (coactosin like F-actin binding protein 1)
- FHL2 (four and a half LIM domains 2)
- TIMM8A (translocase of inner mitochondrial membrane 8A)
- GDI2 (GDP dissociation inhibitor 2)
- CCN2 (cellular communication network factor 2)
- RBM12 (RNA binding motif protein 12)
- PABPC4 (poly(A) binding protein cytoplasmic 4)
- TNPO1 (transportin 1)
- USP1 (ubiquitin specific peptidase 1)
- HUS1 (HUS1 checkpoint clamp component)
- HNRNPAB (heterogeneous nuclear ribonucleoprotein A/B)
- BTN3A3 (butyrophilin subfamily 3 member A3)
- RPL12 (ribosomal protein L12)

Gene set: AA-69-TD29_10uM
Dose=10uM, N-[6-methyl-5-[5-morpholin-4-yl-6-(oxan-4-yloxy)pyridin-3-yl]pyridin-3-yl]-3-(trifluoromethyl)benzamide targeting BRAF, RAF1 (Novartis, 90408826)
Link: https://pubchem.ncbi.nlm.nih.gov/compound/90408826
